Gene set: BRD-A13133631_FLUOROMETHOLONE_PC3_6.0_h_10.0_um
Species: Homo sapiens
Database: Harmonizome dataset LINCS L1000 CMAP Signatures of Differentially Expressed Genes for Small Molecules
Set type: small molecule perturbation
Association: gene-small molecule associations by differential expression of gene following small molecule perturbation
Measurement: gene expression by L1000 assay

Increased expression (13):
- RPS6KA1 (ribosomal protein S6 kinase A1)
- JADE2 (jade family PHD finger 2)
- TNFSF10 (TNF superfamily member 10)
- RPS4Y1 (ribosomal protein S4 Y-linked 1)
- TACSTD2 (tumor associated calcium signal transducer 2)
- MAP4K4 (mitogen-activated protein kinase kinase kinase kinase 4)
- LTF (lactotransferrin)
- SFTPB (surfactant protein B)
- IGHD (immunoglobulin heavy constant delta)
- RHOB (ras homolog family member B)
- G6PD (glucose-6-phosphate dehydrogenase)
- DDX3Y (DEAD-box helicase 3 Y-linked)
- IGHM (immunoglobulin heavy constant mu)

Decreased expression (36):
- 1060P11.3
- ADIRF (adipogenesis regulatory factor)
- BHLHE41 (basic helix-loop-helix family member e41)
- BTG3 (BTG anti-proliferation factor 3)
- CEMIP (cell migration inducing hyaluronidase 1)
- CFD (complement factor D)
- COL6A3 (collagen type VI alpha 3 chain)
- CPE (carboxypeptidase E)
- CXCL12 (C-X-C motif chemokine ligand 12)
- DOK5 (docking protein 5)
- DYNLT3 (dynein light chain Tctex-type 3)
- ENPP1 (ectonucleotide pyrophosphatase/phosphodiesterase 1)
- G0S2 (G0/G1 switch 2)
- ID3 (inhibitor of DNA binding 3)
- ID4 (inhibitor of DNA binding 4)
- IFRD2 (interferon related developmental regulator 2)
- IL1B (interleukin 1 beta)
- IRS1 (insulin receptor substrate 1)
- KIF14 (kinesin family member 14)
- LSM5 (LSM5 homolog, U6 small nuclear RNA and mRNA degradation associated)
- MT1M (metallothionein 1M)
- PAPSS2 (3'-phosphoadenosine 5'-phosphosulfate synthase 2)
- PPP1R16B (protein phosphatase 1 regulatory subunit 16B)
- PRKCI (protein kinase C iota)
- PRNP (prion protein (Kanno blood group))
- SCUBE2 (signal peptide, CUB domain and EGF like domain containing 2)
- SFRP4 (secreted frizzled related protein 4)
- SGCE (sarcoglycan epsilon)
- SH3BP5 (SH3 domain binding protein 5)
- SLC39A8 (solute carrier family 39 member 8)
- TCEAL2 (transcription elongation factor A like 2)
- THBS1 (thrombospondin 1)
- THBS2 (thrombospondin 2)
- WT1 (WT1 transcription factor)
- ZNF331 (zinc finger protein 331)
- ZNF423 (zinc finger protein 423)
